Gene set: BRD-A45498368_WYE-125132_HCC515_24_h_10_um
Species: Homo sapiens
Database: Harmonizome dataset LINCS L1000 CMAP Signatures of Differentially Expressed Genes for Small Molecules
Set type: small molecule perturbation
Association: gene-small molecule associations by differential expression of gene following small molecule perturbation
Measurement: gene expression by L1000 assay

Increased expression (95):
FOLR1, CSTB, MAP2K5, GDF15, SAT1, TXNIP, CTSL, KLHL24, CTSA, CTSB, NUPR1, NPC1, CREBL2, SNHG32, PSAP, GAB2, EIF4B, FOXO4, SQSTM1, ICAM1, ZNF277, HS1BP3, CTSH, GRN, ACVR1,
VAT1, RRAGD, GSN, LAMP2, FAM50A, DPP4, LOC399491, CRISP3, IGBP1, NEU1, HDAC5, RELB, SERPINF1, PKD1P1, MAFF, MAFB, HBP1, PNRC1, THBS4, MAOA, MXI1, VDAC1, RSRP1, CSNK2A2, PDGFC,
N4BP2L2, GABARAPL1, NEAT1, LCN2, SCNN1A, FAXDC2, AMDHD2, CORO1B, NAV2, CD55, 1060P11.3, CEACAM6, NPC2, BPIFA1, ATP6AP1, ZNF91, POLR1D, CCNG2, MGST3, LETMD1, TPP1, MTSS1, RCBTB2, FXR1, DNAJB2,
GTF2IRD1, GNPDA1, TSC22D3, RSL24D1, RAP1GAP, COL11A1, C5AR1, CYP1B1, PLPP3, LGALS3, LDOC1, F13A1, GPNMB, ORAI3, IDS, CAMLG, GATAD1, HMOX1, PIK3IP1, GABARAP

Decreased expression (129):
ALB ALDH1A1 ANP32E ARHGAP29 ASF1B ASPM ATAD2 BUB1 CA1 CA2 CADM1 CARD10 CASP7 CAV1 CCL2 CCNA2 CCNB1 CCNE2 CCNF CDC25A CDC6 CDC7 CDK1 CDK2 CEACAM1
CEACAM7 CENPU COL3A1 CPE DHFR DNMT1 DSCC1 DTL EREG EXO1 EZH2 FABP1 FABP5 FANCI FEN1 G3BP1 GBP1 GINS1 GINS2 GPER1 H2AX HELLS HNRNPAB ID1 IGFBP3
IGHD IGL IL13RA2 INPP4B ITM2A JCHAIN KIF11 KIF18B KIF4A KMO KPNA2 KRT6B LIG1 LMNB1 LUM MAD2L1 MALL MCM10 MCM2 MCM3 MCM4 MCM5 MCM6 MELK MKI67
MMP12 MS4A12 MYBL1 MYBL2 MYCBP NCAPG NCAPG2 NPY1R NUP210 OIP5 PBK PCK1 PCLAF PCNA PEG10 PHLDA2 PLAC8 PRC1 PRKAR2B PRKD3 PTHLH RAD51 RAD51AP1 RFC2 RFC5
RRM1 RRM2 SEPHS1 SHCBP1 SMC1A SPINK1 SRSF3 SRSF7 TACC3 TFDP1 TFRC TIMELESS TK1 TMEM158 TMEM176B TMEM47 TMPO TOP2A TPX2 TRIM14 TRIP13 TSPAN13 TSPAN8 TUBG1 TYMS
UBR7 UGT2B17 VRK1 ZWINT
